CRCGN012_HEPG2_24H:H21
Homo sapiens, Harmonizome dataset Carcinogenome Chemical Perturbation Carcinogenicity Signatures

bisphenol-a 9.9 um perturbation at 24 h in HEPG2 (Carcinogenome)

Set type: small molecule perturbation
Association: gene-small molecule perturbation associations by differential expression of gene following small molecule perturbation
Measurement: gene expression by L1000 assay

Increased expression (19):
- MLLT11 (MLLT11 transcription factor 7 cofactor)
- GNAI2 (G protein subunit alpha i2)
- MYLK (myosin light chain kinase)
- CBR3 (carbonyl reductase 3)
- PPARG (peroxisome proliferator activated receptor gamma)
- HERC6 (HECT and RLD domain containing E3 ubiquitin protein ligase family member 6)
- ABHD4 (abhydrolase domain containing 4, N-acyl phospholipase B)
- MAMLD1 (mastermind like domain containing 1)
- LCN2 (lipocalin 2)
- LOC122526780 (uncharacterized LOC122526780)
- SLC27A3 (solute carrier family 27 member 3)
- PCDHB11 (protocadherin beta 11)
- NMU (neuromedin U)
- EVL (Enah/Vasp-like)
- TEX10 (testis expressed 10)
- DDX42 (DEAD-box helicase 42)
- STK10 (serine/threonine kinase 10)
- HDGFL3 (HDGF like 3)
- MAPKAPK5 (MAPK activated protein kinase 5)

Decreased expression (13):
- IARS2 (isoleucyl-tRNA synthetase 2, mitochondrial)
- PCNA (proliferating cell nuclear antigen)
- VAT1 (vesicle amine transport 1)
- CNDP2 (carnosine dipeptidase 2)
- DNTTIP2 (deoxynucleotidyltransferase terminal interacting protein 2)
- RPIA (ribose 5-phosphate isomerase A)
- CCDC86 (coiled-coil domain containing 86)
- WASHC4 (WASH complex subunit 4)
- ZNF586 (zinc finger protein 586)
- CCNB2 (cyclin B2)
- MAPK13 (mitogen-activated protein kinase 13)
- CASP7 (caspase 7)
- UBE3C (ubiquitin protein ligase E3C)
